# CPC007 VCAP 6H-BRD-K88198340-10.0

Organism: Homo sapiens
Source: Enrichr library LINCS L1000 Chem Pert
Set type: genes differentially expressed after treatment with a drug or compound
Resource: https://clue.io/

Up-regulated or higher (15):
- PTK2B (protein tyrosine kinase 2 beta)
- CEP97 (centrosomal protein 97)
- HSP90B1 (heat shock protein 90 beta family member 1)
- FSD1 (fibronectin type III and SPRY domain containing 1)
- GNAT1 (G protein subunit alpha transducin 1)
- ZNF586 (zinc finger protein 586)
- TBC1D1 (TBC1 domain family member 1)
- ERLIN1 (ER lipid raft associated 1)
- ALDH3A2 (aldehyde dehydrogenase 3 family member A2)
- RPAP1 (RNA polymerase II associated protein 1)
- TMEM258 (transmembrane protein 258)
- ALDOB (aldolase, fructose-bisphosphate B)
- DICER1 (dicer 1, ribonuclease III)
- MTMR7 (myotubularin related protein 7)
- SYNGR3 (synaptogyrin 3)

Down-regulated or lower (27):
ACO2, ANAPC5, ATG12, BCAT1, CACNB1, CALM1, CASP10, CCDC144A, CEP68, CLU, COPB2, CTNNA1, DDX3X, DUSP7, ENSA, GPR161, GTF2E2, MAPKAPK2, MIA2, NUS1P3, PKIG, PLCB3, PTK2, RECK, TALDO1,
TANC2, TRAPPC6A
